Ponatinib_A-172
Homo sapiens, Harmonizome dataset Tahoe Therapeutics Tahoe 100M Perturbation Atlas

Ponatinib perturbation in A-172 cell line (Tahoe Therapeutics)

Set type: drug perturbation
Association: gene-drug perturbation associations by differential expression of gene following drug perturbation
Measurement: gene expression by RNA-seq

Increased expression (100):
- SPARC (secreted protein acidic and cysteine rich)
- KCNMA1 (potassium calcium-activated channel subfamily M alpha 1)
- GAPDH (glyceraldehyde-3-phosphate dehydrogenase)
- SQSTM1 (sequestosome 1)
- SCD (stearoyl-CoA desaturase)
- LDHA (lactate dehydrogenase A)
- NDRG1 (N-myc downstream regulated 1)
- MBNL2 (muscleblind like splicing regulator 2)
- UBC (ubiquitin C)
- RHOBTB3 (Rho related BTB domain containing 3)
- ARHGEF10 (Rho guanine nucleotide exchange factor 10)
- GOLGA4 (golgin A4)
- SPTBN1 (spectrin beta, non-erythrocytic 1)
- MYH9 (myosin heavy chain 9)
- B2M (beta-2-microglobulin)
- P4HA1 (prolyl 4-hydroxylase subunit alpha 1)
- PRELID2 (PRELI domain containing 2)
- FTH1 (ferritin heavy chain 1)
- SEPTIN9 (septin 9)
- OPTN (optineurin)
- ZMIZ1 (zinc finger MIZ-type containing 1)
- NFIX (nuclear factor I X)
- ZNF292 (zinc finger protein 292)
- P4HB (prolyl 4-hydroxylase subunit beta)
- BNIP3L (BCL2 interacting protein 3 like)
- TNFRSF10B (TNF receptor superfamily member 10b)
- LOXL2 (lysyl oxidase like 2)
- ERO1A (endoplasmic reticulum oxidoreductase 1 alpha)
- HLA-B (major histocompatibility complex, class I, B)
- DPYSL3 (dihydropyrimidinase like 3)
- ADM (adrenomedullin)
- SH3BP5 (SH3 domain binding protein 5)
- FLNA (filamin A)
- SOD2 (superoxide dismutase 2)
- HELZ (helicase with zinc finger)
- IGFN1 (immunoglobulin like and fibronectin type III domain containing 1)
- SLC6A6 (solute carrier family 6 member 6)
- PABPC1 (poly(A) binding protein cytoplasmic 1)
- COL3A1 (collagen type III alpha 1 chain)
- SMYD3 (SET and MYND domain containing 3)
- SEMA3C (semaphorin 3C)
- CD109 (CD109 molecule)
- POLR2A (RNA polymerase II subunit A)
- SLC39A14 (solute carrier family 39 member 14)
- LMNA (lamin A/C)
- CALR (calreticulin)
- ABCA1 (ATP binding cassette subfamily A member 1)
- RTN4 (reticulon 4)
- OGA (O-GlcNAcase)
- FNIP1 (folliculin interacting protein 1)
- C1D (C1D nuclear receptor corepressor)
- ANK2 (ankyrin 2)
- MLLT10 (MLLT10 histone lysine methyltransferase DOT1L cofactor)
- SLC22A23 (solute carrier family 22 member 23)
- GBE1 (1,4-alpha-glucan branching enzyme 1)
- HILPDA (hypoxia inducible lipid droplet associated)
- WDFY1 (WD repeat and FYVE domain containing 1)
- NFE2L1 (NFE2 like bZIP transcription factor 1)
- SBF2 (SET binding factor 2)
- MXI1 (MAX interactor 1, dimerization protein)
- EEF2 (eukaryotic translation elongation factor 2)
- NEFL (neurofilament light chain)
- MDM2 (MDM2 proto-oncogene)
- SETD5 (SET domain containing 5)
- TIMP2 (TIMP metallopeptidase inhibitor 2)
- FNDC3B (fibronectin type III domain containing 3B)
- GSE1 (Gse1 coiled-coil protein)
- PCBP2 (poly(rC) binding protein 2)
- FAM162A (family with sequence similarity 162 member A)
- ENO1 (enolase 1)
- ANXA4 (annexin A4)
- ANKRD12 (ankyrin repeat domain 12)
- PDIA3 (protein disulfide isomerase family A member 3)
- SLC8A1 (solute carrier family 8 member A1)
- TMSB10 (thymosin beta 10)
- ARRDC3 (arrestin domain containing 3)
- SLC7A5 (solute carrier family 7 member 5)
- GNGT1 (G protein subunit gamma transducin 1)
- FLNB (filamin B)
- ABCC4 (ATP binding cassette subfamily C member 4 (PEL blood group))
- FTL (ferritin light chain)
- HSP90AB1 (heat shock protein 90 alpha family class B member 1)
- FBN1 (fibrillin 1)
- TNIP1 (TNFAIP3 interacting protein 1)
- KIF13A (kinesin family member 13A)
- FAM13A (family with sequence similarity 13 member A)
- MIDEAS (mitotic deacetylase associated SANT domain protein)
- ZFP36L1 (ZFP36 like 1 zinc finger CCCH-type)
- RNMT (RNA guanine-7 methyltransferase)
- CD99 (CD99 molecule (Xg blood group))
- TTC3 (tetratricopeptide repeat domain 3)
- CLU (clusterin)
- ZNF148 (zinc finger protein 148)
- TPM3 (tropomyosin 3)
- EGLN1 (egl-9 family hypoxia inducible factor 1)
- AUTS2 (activator of transcription and developmental regulator AUTS2)
- MAP3K2 (mitogen-activated protein kinase kinase kinase 2)
- PHC3 (polyhomeotic homolog 3)
- ADAR (adenosine deaminase RNA specific)
- AGPAT5 (1-acylglycerol-3-phosphate O-acyltransferase 5)

Decreased expression (100):
ADAMTS6, DCBLD2, AKAP12, PLAT, NAV1, IGFBP3, LOX, PODXL, CDH13, KCNQ5, COL8A1, HSPA5, MAP1B, TFPI, GLIS3, SAMD9, RIGI, CACNA2D3, SUCNR1, PRSS23, EFNA5, FN1, HIVEP3, ERRFI1, ZC3HAV1,
PBX3, ITGA2, FRMD4A, MX2, SIPA1L3, SEMA5A, VEGFC, RASAL2, EXT1, CCND1, ABI3BP, AHNAK, BRIP1, MACF1, MEIS2, SLC5A3, EHBP1, CAVIN1, TM4SF1, MAP4K4, ZNF217, PLXNA2, DOCK5, CDK6, SH3KBP1,
HS3ST3A1, COL5A1, IL1RAPL1, VCL, DKK3, MAPKAP1, DGKG, NT5E, DHRSX, ZEB1, FLT1, RAI14, CYTH3, PPFIBP1, DKK1, PALM2AKAP2, DIRAS3, CALM1, LHFPL2, IL7R, RRBP1, UAP1, WWTR1, ASPH, FSTL1,
PTPN14, JAZF1, SP100, RPS6KC1, COL1A2, SAMD9L, INTS6, CDK14, ELL2, BZW1, NALF1, ZC3H11A, TCF12, OSMR, IQCJ-SCHIP1, VTI1A, DCLK2, SLC39A11, SAMD4A, CEP112, MRPS6, PDE1C, PTPN12, DDX5, IFI16
